Set: 7d PTU
Species: Rattus norvegicus
Database: Enrichr library TG GATES 2020
Set type: genes differentially expressed in rat or human cells and tissues after a compound
Resource: https://toxico.nibiohn.go.jp/english/

Genes (260):
Aspm, Gnpnat1, Bbox1, Ano7, Ugp2, Fads2, Nqo1, Ube2c, Acat2, Nupr1, Me1, Armcx1, Dipk2a, Rprm, Dnaja1, Rgs5, Foxn3, Cenpw, Por, Osbpl11, Lgr4, Abcb1a, Tmem135, Ifnar2, Nat8,
Fabp5, Cdk1, Spink1, Caprin2, Ddhd2, Bdh2, LOC102549203, Fam149a, Icoslg, Akr1c8, Lrp3, Ifi27l2a, Cyp2f4, Abhd1, Rnf31, Ldlr, Gstp1, Aplnr, Cenpn, Kynu, Aurka, Vav2, Slc25a45, Letm1, Wsb1,
Vps13b, Lmo7, Gpatch11, Abcc2, Tmem38b, Hmgcr, Acaca, Rtn4rl2, Slc44a4, Bche, Ifit1, Ephx1, Serpina6, Sowahc, Anxa4, Pim3, Higd1a, Reps2, Tacc3, Ociad2, Atp1b1, Adgrg2, Sack1d, Adh1c, Nrbp2,
Ulk2, Hmgcs1, Mal2, Apoa4, Dennd2d, Slc18a1, Epcam, Coq10a, Abcg8, Snrnp25, Nusap1, Serpina7, Mlxipl, Apoa1, Sorl1, Abca8, Sdc1, Pdxkl1, Prc1, Zng1a, Mmd2, Hmmr, Lect2, Depdc1, Abhd2,
Cyyr1, Armc9, Ppm1k, Capns1, Racgap1, Akr7a3, Ttc8, Cgrrf1, Tmem64, Cyp2j3, LOC102556004, Ccnb1, Gstt1, Slc25a10, Spc25, Gjb2, Tmem150c, Lin7a, Ect2, Bmf, Slc22a23, Chic1, Slc26a1, Eprs1, Abcg5,
Cyp4v3, Sh3yl1, Idh2, Dynlt3, Macrod1, Sesn2, Asrgl1, Cenpf, Slc43a1, Kifc1, Idi1, Cyp2u1, Mki67, Fkbp4, Slc22a7, Pm20d2, Smc4, Negr1, Ehhadh, Thrsp, Rwdd3, Top2a, Pdp2, Arhgap24, Dio1,
Thg1l, Sik3, Fdps, Pttg1, Fitm2, Shcbp1, Ap1s3, Acsf2, Ca2, Acss2, Rgs4, Psat1, Aurkb, Plekhb1, Msmo1, Cdca3, Omd, Nfe2, Tmem144, Prkab1, Rnf144b, Ptpn21, Procr, LOC501038, Vwa8,
Paqr9, Dap, Riox1, Fastkd5, Cdc20, Ccna2, Papss2, LOC100911506, Dlgap5, Hyls1, Pcp4l1, Kif20b, Tcea3, Ifit2, Bub1, Aldh1a1, Knstrn, Pdzrn3, Tstd1, Igfbp4, Elovl5, Cavin3, Clcn3, Sult2b1, Nuf2,
Dhcr7, Zfp266, Lactb2, Kcnk5, LOC102557498, Cyp2d4, Sc5d, Mgp, Gpm6a, Pklr, Kif22, Cyp51, Fpgs, Oaf, Ube2t, Gsta3, LOC100909928, Ifitm3, GM4961, Nek1, Pdhb, Praf2, Il1rn, Rtn4, Kif11,
Slc23a2, Slc38a3, Fabp12, Aldh1l1, Slc19a2, Cpt1a, Hsd17b7, Plcxd2, Kif23, Elovl6, Obp3, Ndufaf4, Coa7, Cdkn3, Epha2, Ccnb2, Cenpk, Slc25a12, Slc66a2, Nr3c1, Abcc3, Ugt2b1, Mt2, Apmap, Cav2,
Tmem41b, Sqle, Tgm2, Apbb3, Cpox, Pnpla3, Ranbp17, Slc17a2, Slco1a6, Fasn
